CRCGN015_MCF10A.TP53.M_24H:F13
Homo sapiens, Harmonizome dataset Carcinogenome Chemical Perturbation Carcinogenicity Signatures

benzoic acid, sodium 101.47 um perturbation at 24 h in MCF10A.TP53.M (Carcinogenome)

Set type: small molecule perturbation
Association: gene-small molecule perturbation associations by differential expression of gene following small molecule perturbation
Measurement: gene expression by L1000 assay

Increased expression (106):
IGHMBP2, IDE, NR3C1, LAGE3, AMDHD2, ABCC5, CHMP6, SPAG4, SSBP2, ACAA1, IKBKE, DDX10, ZDHHC24, DUX4, TIMM17B, RPS6KB2, NFKBIA, PDLIM1, PDCD1, PSMD10, MGMT, EMD, TLE6, ENOSF1, SATB1,
INPP5J, NT5C, NUDT18, GALK1, VBP1, TNKS2, MNMIP1, FAM3A, MRPL30, UBL4A, MTG1, FAM50A, LORICRIN, SCAND1, CYTH3, WRAP53, APOBEC3F, NOC4L, RXYLT1, DDX54, TIMM13, SMPD2, JMJD7, TTC12, RPS6KA1,
FAAP100, EIF4EBP3, FTO, IRAK1, SSR4, KCNQ4, USP19, DDX51, ZBTB7B, TYRP1, ALKBH4, MATN4, RAX, AGPAT2, ABL1, GPT, IDH3G, EIF6, TMEM208, TCOF1, KCNG2, TOM1L1, SCT, SPRR2B, LCE2B,
GGT5, DSG1, AP5S1, VPS26A, CDSN, GMPPB, SMYD2, ASB6, RHOT2, CYP2W1, PNMA3, ACOT2, CYB561D2, MORN1, TAFAZZIN, UROS, POMC, MCCC2, PPP2R2D, MRPL12, LGALS7B, TRAF4, SLC46A3, LGALS14, CHAF1B,
NUP43, DPM2, MICB, CPLANE2, HROB, TIMM8B

Decreased expression (49):
- CNDP2 (carnosine dipeptidase 2)
- CCNB2 (cyclin B2)
- ADI1 (acireductone dioxygenase 1)
- SGK1 (serum/glucocorticoid regulated kinase 1)
- HOXA5 (homeobox A5)
- ATF5 (activating transcription factor 5)
- PSIP1 (PC4 and SRSF1 interacting protein 1)
- PLA2G2A (phospholipase A2 group IIA)
- SHROOM2 (shroom family member 2)
- IPO13 (importin 13)
- KCNN2 (potassium calcium-activated channel subfamily N member 2)
- HDAC4 (histone deacetylase 4)
- CAMK2N1 (calcium/calmodulin dependent protein kinase II inhibitor 1)
- JAK2 (Janus kinase 2)
- PPP1R9A (protein phosphatase 1 regulatory subunit 9A)
- TCEAL4 (transcription elongation factor A like 4)
- DHCR24 (24-dehydrocholesterol reductase)
- TRIM36 (tripartite motif containing 36)
- AREL1 (apoptosis resistant E3 ubiquitin protein ligase 1)
- RFPL2 (ret finger protein like 2)
- GNE (glucosamine (UDP-N-acetyl)-2-epimerase/N-acetylmannosamine kinase)
- FOLH1 (folate hydrolase 1)
- FARP2 (FERM, ARH/RhoGEF and pleckstrin domain protein 2)
- KHDC4 (KH domain containing 4, pre-mRNA splicing factor)
- ATP11B (ATPase phospholipid transporting 11B (putative))
- RNF111 (ring finger protein 111)
- RHEX (regulator of hemoglobinization and erythroid cell expansion)
- AP1G1 (adaptor related protein complex 1 subunit gamma 1)
- NOPCHAP1 (NOP protein chaperone 1)
- DHRS9 (dehydrogenase/reductase 9)
- GNA14 (G protein subunit alpha 14)
- MAP2K1 (mitogen-activated protein kinase kinase 1)
- ACP3 (acid phosphatase 3)
- CSRP1 (cysteine and glycine rich protein 1)
- DCLRE1B (DNA cross-link repair 1B)
- HSD3B2 (hydroxy-delta-5-steroid dehydrogenase, 3 beta- and steroid delta-isomerase 2)
- RFPL3 (ret finger protein like 3)
- OXR1 (oxidation resistance 1)
- FAM107A (family with sequence similarity 107 member A)
- FANCF (FA complementation group F)
- TBC1D1 (TBC1 domain family member 1)
- GCC2 (GRIP and coiled-coil domain containing 2)
- SIN3B (SIN3 transcription regulator family member B)
- ATG16L1 (autophagy related 16 like 1)
- CPSF4 (cleavage and polyadenylation specific factor 4)
- POLR2M (RNA polymerase II subunit M)
- KLK2 (kallikrein related peptidase 2)
- PPFIA2 (PPFI scaffold protein A2)
- TYROBP (transmembrane immune signaling adaptor TYROBP)
